# BRD-A18328003_GDC-0980_MCF10A_3_h_0.04_um

Organism: Homo sapiens
Source: Harmonizome dataset LINCS L1000 CMAP Signatures of Differentially Expressed Genes for Small Molecules
Set type: small molecule perturbation
Association: gene-small molecule associations by differential expression of gene following small molecule perturbation
Measurement: gene expression by L1000 assay

Increased expression (58):
- 1060P11.3
- AHR (aryl hydrocarbon receptor)
- AKR1C1 (aldo-keto reductase family 1 member C1)
- AKR1C2 (aldo-keto reductase family 1 member C2)
- ANXA1 (annexin A1)
- ANXA4 (annexin A4)
- APOE (apolipoprotein E)
- ARG2 (arginase 2)
- BASP1 (brain abundant membrane attached signal protein 1)
- BLNK (B cell linker)
- BRD8 (bromodomain containing 8)
- BTG1 (BTG anti-proliferation factor 1)
- CAV1 (caveolin 1)
- CAV2 (caveolin 2)
- CBLB (Cbl proto-oncogene B)
- CCL5 (C-C motif chemokine ligand 5)
- CCNG2 (cyclin G2)
- CHRDL1 (chordin like 1)
- CITED2 (Cbp/p300 interacting transactivator with ED-rich tail 2)
- CXCL12 (C-X-C motif chemokine ligand 12)
- E2F2 (E2F transcription factor 2)
- ESR1 (estrogen receptor 1)
- FAXDC2 (fatty acid hydroxylase domain containing 2)
- FLRT2 (fibronectin leucine rich transmembrane protein 2)
- FOLR1 (folate receptor alpha)
- GJA1 (gap junction protein alpha 1)
- GPX3 (glutathione peroxidase 3)
- GREB1 (growth regulating estrogen receptor binding 1)
- HBP1 (HMG-box transcription factor 1)
- ID4 (inhibitor of DNA binding 4)
- IGF1R (insulin like growth factor 1 receptor)
- IRS2 (insulin receptor substrate 2)
- JAK1 (Janus kinase 1)
- JCHAIN (joining chain of multimeric IgA and IgM)
- LPAR6 (lysophosphatidic acid receptor 6)
- MMP7 (matrix metallopeptidase 7)
- OPN3 (opsin 3)
- ORAI3 (ORAI calcium release-activated calcium modulator 3)
- PNKP (polynucleotide kinase 3'-phosphatase)
- PRKAR2B (protein kinase cAMP-dependent type II regulatory subunit beta)
- PTK2 (protein tyrosine kinase 2)
- RAB13 (RAB13, member RAS oncogene family)
- S100P (S100 calcium binding protein P)
- SAT1 (spermidine/spermine N1-acetyltransferase 1)
- SEMA3C (semaphorin 3C)
- SERPINF1 (serpin family F member 1)
- STOM (stomatin)
- SYNE2 (spectrin repeat containing nuclear envelope protein 2)
- TCTA (T cell leukemia translocation altered)
- TFPI (tissue factor pathway inhibitor)
- TLE1 (TLE family member 1, transcriptional corepressor)
- TMT1A (thiol methyltransferase 1A)
- TNFSF10 (TNF superfamily member 10)
- TSC22D3 (TSC22 domain family member 3)
- TXNIP (thioredoxin interacting protein)
- VAV3 (vav guanine nucleotide exchange factor 3)
- XIST (X inactive specific transcript)
- ZNF217 (zinc finger protein 217)

Decreased expression (45):
- BEX3 (brain expressed X-linked 3)
- CXCL8 (C-X-C motif chemokine ligand 8)
- IFITM2 (interferon induced transmembrane protein 2)
- COL5A1 (collagen type V alpha 1 chain)
- SACS (sacsin molecular chaperone)
- EREG (epiregulin)
- SLC6A8 (solute carrier family 6 member 8)
- ARPP19 (cAMP regulated phosphoprotein 19)
- FOSL1 (FOS like 1, AP-1 transcription factor subunit)
- LRRC8D (leucine rich repeat containing 8 VRAC subunit D)
- NOP2 (NOP2 nucleolar protein)
- RBM34 (RNA binding motif protein 34)
- OXA1L (OXA1L mitochondrial inner membrane insertase)
- APP (amyloid beta precursor protein)
- SNX7 (sorting nexin 7)
- NRN1 (neuritin 1)
- SLPI (secretory leukocyte peptidase inhibitor)
- EIF4A1 (eukaryotic translation initiation factor 4A1)
- LTF (lactotransferrin)
- S100A2 (S100 calcium binding protein A2)
- CREB1 (cAMP responsive element binding protein 1)
- PCSK1 (proprotein convertase subtilisin/kexin type 1)
- MAP7 (microtubule associated protein 7)
- PHLDA2 (pleckstrin homology like domain family A member 2)
- SCG2 (secretogranin II)
- SPP1 (secreted phosphoprotein 1)
- MAGEA6 (MAGE family member A6)
- DDC (dopa decarboxylase)
- SNAP25 (synaptosome associated protein 25)
- PI3 (peptidase inhibitor 3)
- DKC1 (dyskerin pseudouridine synthase 1)
- CHI3L1 (chitinase 3 like 1)
- H4C3 (H4 clustered histone 3)
- PHLDA1 (pleckstrin homology like domain family A member 1)
- CHGB (chromogranin B)
- CXCL2 (C-X-C motif chemokine ligand 2)
- AGT (angiotensinogen)
- ZYX (zyxin)
- FOLH1 (folate hydrolase 1)
- PODXL (podocalyxin like)
- HMGCS2 (3-hydroxy-3-methylglutaryl-CoA synthase 2)
- MAGEA3 (MAGE family member A3)
- RRS1 (regulator of ribosome synthesis 1)
- AUTS2 (activator of transcription and developmental regulator AUTS2)
- MICAL2 (microtubule associated monooxygenase, calponin and LIM domain containing 2)
